Organism: Homo sapiens
Source: Enrichr library LINCS L1000 Chem Pert
Set type: genes differentially expressed after treatment with a drug or compound
Resource: https://clue.io/

Up-regulated or higher (38):
- JUN (Jun proto-oncogene, AP-1 transcription factor subunit)
- CCDC144A (coiled-coil domain containing 144A)
- POLD4 (DNA polymerase delta 4, accessory subunit)
- PLS1 (plastin 1)
- ASRGL1 (asparaginase and isoaspartyl peptidase 1)
- MNAT1 (MNAT1 component of CDK activating kinase)
- CAV2 (caveolin 2)
- CCL25 (C-C motif chemokine ligand 25)
- PTK2B (protein tyrosine kinase 2 beta)
- HSD17B11 (hydroxysteroid 17-beta dehydrogenase 11)
- DICER1 (dicer 1, ribonuclease III)
- TGFB2 (transforming growth factor beta 2)
- IL27RA (interleukin 27 receptor subunit alpha)
- C5 (complement C5)
- CGREF1 (cell growth regulator with EF-hand domain 1)
- EPOR (erythropoietin receptor)
- GYS1 (glycogen synthase 1)
- HFE (homeostatic iron regulator)
- SPINK2 (serine peptidase inhibitor Kazal type 2)
- CBLL1 (Cbl proto-oncogene like 1)
- DUSP26 (dual specificity phosphatase 26)
- ZNF512B (zinc finger protein 512B)
- CCKAR (cholecystokinin A receptor)
- CNTN1 (contactin 1)
- ADCY2 (adenylate cyclase 2)
- KNL1 (kinetochore scaffold 1)
- AGER (advanced glycosylation end-product specific receptor)
- SASH3 (SAM and SH3 domain containing 3)
- GDI2 (GDP dissociation inhibitor 2)
- C2CD5 (C2 calcium dependent domain containing 5)
- SMC1A (structural maintenance of chromosomes 1A)
- DENR (density regulated re-initiation and release factor)
- C11orf71 (chromosome 11 open reading frame 71)
- SHB (SH2 domain containing adaptor protein B)
- XK (X-linked Kx blood group antigen, Kell and VPS13A binding protein)
- BCL2L14 (BCL2 like 14)
- RUFY2 (RUN and FYVE domain containing 2)
- SMNDC1 (survival motor neuron domain containing 1)

Down-regulated or lower (13):
VPS26C, NOP14-AS1, ANO10, CNOT4, CHL1, ABHD2, ATP6V1D, DRAM1, ATG9A, DPY19L2P2, GIT2, BLM, CREB3L1

Gene list: CPC012 A375 6H-BRD-K89626439-10.0
